Organism: Homo sapiens
Source: Harmonizome dataset LINCS L1000 CMAP Signatures of Differentially Expressed Genes for Small Molecules
Set type: small molecule perturbation
Association: gene-small molecule associations by differential expression of gene following small molecule perturbation
Measurement: gene expression by L1000 assay

Increased expression (64):
- 1060P11.3
- ADRB2 (adrenoceptor beta 2)
- AKAP7 (A-kinase anchoring protein 7)
- AKR1B1 (aldo-keto reductase family 1 member B)
- AKR1B10 (aldo-keto reductase family 1 member B10)
- ALCAM (activated leukocyte cell adhesion molecule)
- ALDH1A1 (aldehyde dehydrogenase 1 family member A1)
- ALDH1A3 (aldehyde dehydrogenase 1 family member A3)
- AMD1 (adenosylmethionine decarboxylase 1)
- ANXA5 (annexin A5)
- AQP3 (aquaporin 3 (Gill blood group))
- ATP6V1D (ATPase H+ transporting V1 subunit D)
- BIK (BCL2 interacting killer)
- BLVRB (biliverdin reductase B)
- CALD1 (caldesmon 1)
- CLK4 (CDC like kinase 4)
- CST3 (cystatin C)
- CSTA (cystatin A)
- CYP1B1 (cytochrome P450 family 1 subfamily B member 1)
- DDX3Y (DEAD-box helicase 3 Y-linked)
- ECI2 (enoyl-CoA delta isomerase 2)
- EIF1AY (eukaryotic translation initiation factor 1A Y-linked)
- FGF13 (fibroblast growth factor 13)
- FLNB (filamin B)
- FUCA1 (alpha-L-fucosidase 1)
- FXYD3 (FXYD domain containing ion transport regulator 3)
- GALNT12 (polypeptide N-acetylgalactosaminyltransferase 12)
- IFI6 (interferon alpha inducible protein 6)
- KLF4 (KLF transcription factor 4)
- LAMA3 (laminin subunit alpha 3)
- LEPR (leptin receptor)
- LSM5 (LSM5 homolog, U6 small nuclear RNA and mRNA degradation associated)
- LTBP3 (latent transforming growth factor beta binding protein 3)
- LUC7L3 (LUC7 like 3 pre-mRNA splicing factor)
- LYSET (lysosomal enzyme trafficking factor)
- MAFB (MAF bZIP transcription factor B)
- MARCHF8 (membrane associated ring-CH-type finger 8)
- MARCKSL1 (MARCKS like 1)
- MICALL1 (MICAL like 1)
- MKRN1 (makorin ring finger protein 1)
- NKX3-1 (NK3 homeobox 1)
- NPC2 (NPC intracellular cholesterol transporter 2)
- NQO1 (NAD(P)H quinone dehydrogenase 1)
- OAT (ornithine aminotransferase)
- PDLIM5 (PDZ and LIM domain 5)
- PEX11A (peroxisomal biogenesis factor 11 alpha)
- RAMP1 (receptor activity modifying protein 1)
- RARRES1 (retinoic acid receptor responder 1)
- SLC15A2 (solute carrier family 15 member 2)
- SLC19A2 (solute carrier family 19 member 2)
- SLC22A5 (solute carrier family 22 member 5)
- SLC44A4 (solute carrier family 44 member 4)
- SNHG32 (small nucleolar RNA host gene 32)
- SORD (sorbitol dehydrogenase)
- SOX9 (SRY-box transcription factor 9)
- SRSF6 (serine and arginine rich splicing factor 6)
- SRSF7 (serine and arginine rich splicing factor 7)
- STEAP1 (STEAP family member 1)
- TGFBI (transforming growth factor beta induced)
- TMED3 (transmembrane p24 trafficking protein 3)
- TRAPPC3 (trafficking protein particle complex subunit 3)
- TRIB2 (tribbles pseudokinase 2)
- TSPAN4 (tetraspanin 4)
- WWP1 (WW domain containing E3 ubiquitin protein ligase 1)

Decreased expression (54):
ABCA8, ACTR2, ADGRF5, AGT, AMIGO2, ANOS1, ARL4C, ARMCX1, ARMCX2, AUTS2, CCNE2, COPA, CX3CR1, CXCR4, DEPTOR, DFFA, DHX9, EFEMP1, ENC1, ETS1, GPM6B, GPR37, HEY1, HLA-DQB1, HOXD1,
INSM1, KIF1A, LAMP5, LGALS8, LMO3, LRRN3, MDFIC, MREG, NCAM1, NRCAM, OSBPL1A, PSRC1, RAD21, RBP4, RCBTB2, RGS5, ROBO1, RUNX1T1, SCG5, SEPTIN2, SERPINA1, SGCE, SORL1, SPRY1, SST,
TIMP2, TTN, WFDC1, XIST

Set: BRD-A95820578_NP-006304_VCAP_24.0_h_10.0_um
